Set: Muscular Dystrophy C0026850 mouse GSE3252 sample 158
Species: Mus musculus
Database: Enrichr library Disease Perturbations from GEO
Study: GSE3252
Set type: genes differentially expressed in disease samples or models against controls
Resource: http://www.ncbi.nlm.nih.gov/geo/

Up-regulated or higher (362):
Ablim1, Acox1, Actc1, Actg1, Actn2, Adamtsl4, Adgre1, Adh1, Ahnak, Ahsg, Akr1a1, Alb, Aldh1a1, Aldob, Alox5ap, Ankrd1, Ankrd2, Anxa1, Apoa1, Apoa2, Apobec2, Apoc1, Apod, Apoe, Arhgdia,
Arl6ip5, Arpc2, Atp1b3, Atp5f1e, Atp5mk, BC094435, Bex1, Bgn, Bicc1, Bloc1s1, Bsg, C1qc, C3, C4b, Cacng1, Calu, Capns1, Casq2, Cav3, Ccdc80, Ccn2, Cd34, Cd74, Cd81, Cd99,
Cdv3, Cfd, Chrna1, Clk1, Cltc, Cnbp, Col15a1, Col1a1, Col1a2, Col3a1, Col5a1, Col5a2, Col6a1, Col6a2, Col6a3, Cox8b, Crip2, Csnk2b, Csrp3, Cst3, Cstb, Ctsb, Ctsc, Ctsd, Ctsl,
Ctss, Cxcl14, Cyb5a, Cyb5r3, Cyba, Cygb, Cyp2e1, Cyp3a11, Dbp, Dcn, Ddb1, Des, Dnajc7, Dnajc8, Dpt, Eef1a1, Eef2, Egln3, Egr1, Eif3f, Eif3k, Eif4ebp1, Elob, Eno1b, Entpd2,
Ero1a, Esd, Fau, Fcgrt, Fga, Fgfrl1, Fhl1, Fibin, Fkbp5, Flnc, Flot1, Flot2, Fn1, Fstl1, Gabarap, Gc, Glul, Gm10268, Gm10269, Gm10335, Gm10709, Gm11702, Gm12508, Gm13430, Gm5805,
Gm6402, Gm8225, Gnmt, Gpc1, Gpc4, Gpi1, Gpx1, Gpx3, Gpx4, Grn, H19, H2-Aa, H2-Eb1, H3f3b, H4c3, Hexa, Hk2, Hpd, Hpx, Hspb2, Hspb7, Htra3, Idh2, Ifi205, Ifitm2,
Ifitm3, Igf1, Igf2, Igfbp4, Igkv6-23, Ilk, Inpp5j, Islr, Itgb1bp2, Itih5, Itm2a, Ldha, Lgals1, Lgals3, Lgmn, Lmcd1, Lmod2, LOC100044627, LOC100048552, LOC100503055, Loxl1, Lrp1, Lsp1, Lum, Lyz1,
Lyz2, Man2a1, Map1lc3a, Meg3, Mfap4, Mfap5, Mgp, Micu1, Mmp2, Morf4l1-ps1, Morf4l2, Mpeg1, Mrps34, Msrb1, Mt1, Mt2, Psap, Mtch1, Mustn1, Mxra8, Myh3, Myh6, Myh7, Myh8, Myl12a, Myl3,
Myl4, Myl6, Mylk2, Mymk, Myog, Myom1, Myom2, Myoz2, Ndufa11, Ndufb7, Ndufb8, Ndufs3, Npc2, Nrap, Olfml3, P4hb, Pabpc1, Pam, Pcolce, Pdia3, Pebp1, Peg3, Pfkm, Pfn1, Phlda3,
Plin4, Polr2i, Pomp, Postn, Ppia, Ppib, Ppp1ca, Prg4, Prmt1, Psma2, Psmb7, Psmc3, Psmd14, Ptgis, Ptp4a3, Pxmp2, Pmp22, R3hdm1, Rack1, Rbm3, Rbm38, Rcsd1, Reep5, Retreg1, Rnase4, Rnaset2a,
Rnh1, Rpl10, Rpl10a, Rpl11, Rpl12, Rpl13, Rpl13a, Rpl17-ps10, Rpl17-ps9, Rpl18, Rpl19, Rpl21, Rpl23, Rpl23a, Rpl26, Rpl27a, Rpl28, Rpl3, Rpl31-ps12, Rpl34, Rpl35, Rpl35a, Rpl36, Rpl36a, Rpl37a,
Rpl38, Rpl4, Rpl41, Rpl5, Rpl6, Rpl7, Rpl7a, Rplp1, Rplp2, Rps10, Rps11, Rps12, Rps14, Rps15, Rps16-ps2, Rps17, Rps18, Rps18-ps6, Rps21, Rps23, Rps24, Rps26, Rps27a, Rps27rt, Rps29,
Rps3, Rps3a1, Rps5, Rps7, Rps8, Rpsa, S100a1, S100a10, S100a4, S100a6, Selenop, Serpina1a, Serpina1c, Serpina3n, Serpinb6a, Serpinf1, Serping1, Serpinh1, Sgca, Slc41a1, Sln, Smoc2, Smpx, Smyd2, Snx17,
Sparc, Sparcl1, Sqstm1, Sult1a1, Tacc2, Thbs4, Timm17a, Timp1, Tle5, Tmem176b, Tmsb10, Tmsb4x, Tnfrsf1a, Tnnc1, Tnni1, Tnnt1, Tomm6, Tpi1, Tpm3, Trf, Tsc22d1, Ttr, Tuba1a, Tuba1b, Tuba4a,
Tubb6, U2af2, Uba52, Ucp2, Ugt1a10, Vcp, Vim, Vkorc1, Wasf2, Ybx3

Down-regulated or lower (238):
1200016E24RIK, 2310061I04Rik, 3930401B19Rik, Acaa2, Acadm, Acadvl, Acat1, Ackr3, Acot13, Acsl1, Acta1, Actn3, Acyp2, Adipor2, Ahsa1, Akap1, Aldoa, Alpk2, Amd1, Ank, Ank1, Ankrd40, Arfgef1, Asb11, Asb15,
Atp2a1, Atp5f1b, Atp5f1c, Atp5mc1, Atp5mc3, Atp5me, Atp5pb, Atp5pf, Atp5po, Ca3, Capn3, Cat, Ccng1, Chac1, Chchd10, Chchd2, Chchd2l2, Chchd3, Chpt1, Ckm, Ckmt2, Clint1, Coq9, Cox14, Cox4i1,
Cox6a2, Cox6b1, Cox6c, Cox7a1, Cox7a2, Cpt2, Cs, Cxcl12, Cyc1, Cystm1, Ddit4l, Dlat, Dusp1, DUSP13, Dvl1, Dynll2, E2f6, Eci1, Egln1, Eif1, Eif4a2, Eno3, Epdr1, Fabp3, Fasn,
Fbxo32, Fdx1, Fh1, Gapdh, Cycs, Gm16374, GM19974, Gm3150, Gm4076, Gng5, Got1, Gpcpd1, Grb14, Gstp1, Gyg1, Hacd1, Hadh, Hadha, Hadhb, Hba-a2, Hbb-b1, Hccs, Hibadh, Hsp90ab1, Hspa1b,
Hspa8, Hspd1, Hspe1, Hsph1, Idh3g, Immp1l, Irs1, Isca1, Kcna7, Kdg4, Klf2, Kpna3, Lama2, Ldhb, Lpin1, Lpl, Mapkapk2, Mb, Mbnl1, Mcee, Mdh1, Mdh2, Mgst1, Mlf1, Mlxipl,
Mpc1, Mpc2, Mrpl42, Mup7, Myh2, Myl1, Mylpf, Myot, Ndufa13, Ndufa3, Ndufa5, Ndufb11, Ndufb3, Ndufb4, Ndufb5, Ndufb9, Ndufc1, Ndufs1, Ndufs5, Ndufv3, Nfil3, Nme2, Nr4a1, Nrep, Nt5dc3,
Oat, Oaz1-ps, Oxct1, Oxsr1, Pabpc4, Pcca, Pdha1, Pdk2, Pdk4, Pdzrn3, Pgam2, Pgk1, Pgm2, Phyh, Pkia, Plin5, Ppp1r3c, Pptc7, Prdx1, Prdx6, Prpf8, Psenen, Psma4, Pvalb, Tns1,
Ramp1, Retnla, Rhoq, Rhou, Rnf10, Rnf11, Rpl22l1, Rpl31-ps17, Rpl39, Rpl3l, Rps2, Rtn2, Cd36, Scd1, Schip1, Sdha, Sdhb, Sdhc, Serpine2, Sgk1, Slc25a25, Slc25a4, Slc2a4, Slc37a4, Slc38a2,
Slc41a3, Slc6a8, Smr2, Smyd1, Snrpn, Sucla2, Suclg1, Sun2, Me1, Thrsp, Tma7, Tmem37, Tmem70, Tnnc2, Tnni2, Tnnt3, Tob1, Tpm1, Trp53inp2, Ttn, Txlnb, Ubb-ps, Ubc, Ube2b, Ubr3,
Uqcr10, Uqcr11, Uqcrb, Uqcrc1, Uqcrc2, Uqcrfs1, Vdac1, Vdac2, Vdac3, Vegfb, Yipf7, Zbtb18, Zfp106
